Organism: Homo sapiens
Source: Harmonizome dataset Tahoe Therapeutics Tahoe 100M Perturbation Atlas
Set type: drug perturbation
Association: gene-drug perturbation associations by differential expression of gene following drug perturbation
Measurement: gene expression by RNA-seq

Increased expression (100):
FTH1 GAPDH HLA-B ZNF841 SLC12A8 INTS6 MYH9 COL5A1 HLA-A FLNA PALM2AKAP2 GBE1 ZSWIM6 RPS6 TLE4 PRRC2A SLIT2 SMAD3 MICAL2 ACTG1 CD44 PDLIM5 P4HB EXT1 ASPH
VCL RAD51B NAV2 LOC112694756 ACTN1 ITGA3 L1CAM FNDC3B GALNT18 COL7A1 SRRM2 EGFR LPP APLP2 GOLGB1 TENM3 LENG8 FLNB DST ATXN1 ZNF432 E2F3 PHACTR1 SHB PODXL
VEGFC SEMA5A MSN NCOR2 MBNL1 NALF1 GNB1 MCL1 HUWE1 RALY SPOCK1 RPL37 LRMDA ASXL1 GLIS3 ENO1 HEG1 ZHX2 NAV1 ZBTB20 TLN1 PTPRG POTEF EIF4G1 STARD13
SPTAN1 RUNX1 RPL28 SPTBN1 RPS2 ADARB1 HIVEP3 IQCJ-SCHIP1 KDM4C HNRNPC EEFSEC SEMA3C ARGLU1 DTNA COL27A1 SET MYO1E HSPA8 CD59 VMP1 RPS12 DOCK5 TCIM SEPTIN9 BRIP1

Decreased expression (100):
FTL SERPINE1 TXNRD1 IGFBP3 UGCG YWHAZ MARCKS TMSB10 ABI3BP DLG1 MT1X F3 HSPA5 FN1 RBPJ ABCA1 MT2A NDRG1 CALR NUCKS1 AHNAK MATR3 NPEPPS NAMPT VIM
TMSB4X PLOD2 KPNB1 PTMA SF3B2 AKAP12 NUP58 PDS5B RNF168 LMAN1 CALM2 JUN RPL35A SOD2 PLK2 PLCB4 ADAM9 ERO1A SPAG9 PKM TPX2 SLC25A36 DEK CCND1 PSIP1
HNRNPU SMURF2 PLIN2 ADAMTS6 GOLGA4 TPD52 TKT RIOK3 ETS1 MARCHF6 GNB4 AP3B1 RAB6A CTSD XPO1 TPM4 CDK6 NIPBL ZFP36L1 CCDC80 CBX3 ADM CANX HIF1A TUBB
IPO7 MAP4K5 CENPF HNRNPH1 PGK1 CCNL1 CALM1 CAPZA1 POSTN INSIG2 CKAP5 YWHAB UBE2V1 MAP3K2 RPS24 KDM3A RBM25 EIF4A1 RRBP1 GAPVD1 TOP2B PLEKHB2 RBM39 WDR45B MXI1

Set: Esmolol (hydrochloride)_J82
Esmolol (hydrochloride) perturbation in J82 cell line (Tahoe Therapeutics)
